Organism: Homo sapiens
Source: Enrichr library LINCS L1000 Chem Pert
Set type: genes differentially expressed after treatment with a drug or compound
Resource: https://clue.io/

Up-regulated or higher (12):
EDA, GYG2, RC3H2, DSG2, FOXG1, ECEL1, APMAP, CEP57, CDK10, BZW1, SESN1, NOTCH1

Down-regulated or lower (18):
- NABP1 (nucleic acid binding protein 1)
- DYNC1LI2 (dynein cytoplasmic 1 light intermediate chain 2)
- EN1 (engrailed homeobox 1)
- MELK (maternal embryonic leucine zipper kinase)
- PKP3 (plakophilin 3)
- ARHGAP35 (Rho GTPase activating protein 35)
- SPACA9 (sperm acrosome associated 9)
- TP53BP1 (tumor protein p53 binding protein 1)
- CHKB (choline kinase beta)
- DUSP7 (dual specificity phosphatase 7)
- ARHGAP33 (Rho GTPase activating protein 33)
- CRBN (cereblon)
- MYO10 (myosin X)
- HNRNPH2 (heterogeneous nuclear ribonucleoprotein H2)
- RAP1GAP (RAP1 GTPase activating protein)
- EBP (EBP cholestenol delta-isomerase)
- ICAM3 (intercellular adhesion molecule 3)
- CEP72 (centrosomal protein 72)

Gene list: CPC006 HT29 6H-pkcbeta inhibitor-10.0
